# uracil-mustard

Organism: Homo sapiens
Source: Harmonizome dataset LINCS L1000 CMAP Chemical Perturbation Consensus Signatures
Set type: small molecule perturbation
Association: gene-small molecule associations by differential expression of gene following small molecule perturbation
Measurement: gene expression by L1000 assay

Increased expression (3):
- SESN1 (sestrin 1)
- DDB2 (damage specific DNA binding protein 2)
- IRF9 (interferon regulatory factor 9)
